CPC016 HT29 6H-trichostatin a-10.0
Homo sapiens, Enrichr library LINCS L1000 Chem Pert

Set type: genes differentially expressed after treatment with a drug or compound
Resource: https://clue.io/

Up-regulated or higher (157):
ABCD3 ACKR4 ADAM20 ADH5 ADPRM AHCYL2 AIRIM AKAP1 AKAP10 AKR1C2 ALAS1 ALDH18A1 ALDH1A3 ALDH1B1 ALDH7A1 ALOXE3 AMT AMZ2 APAF1 APBA1 APBB2 APOC4 APOE AR ARHGAP28
ARID1A ARL4C ARPP19 ASGR2 ASIP ASS1 ATF5 ATXN2L AURKB BAX BEST2 BIRC2 C11orf71 C1orf35 C1QL1 C5 CA12 CA5BP1 CACNA1D CACYBP CALM1 CAMKK2 CAPN9 CASQ2 CAT
CCDC144A CCKBR CCNA1 CCNA2 CCND2 CCT8 CD3E CD8B CD93 CDK10 CDKL3 CDKN2A CEP72 CHMP4A CHST4 CMPK1 COL18A1 COL1A1 COL6A3 CPN2 CPNE6 CREBL2 CRH CRISP1 CTBP1
CTNNA1 CYP2A6 DAG1 DDX42 DDX52 DECR2 DGCR8 DGKE DHRS12 DMAC2 DMTN DNAH3 DNASE1L3 DSG2 DST ECEL1 EDNRA ELK1 ERBB3 ETV2 FAM182B FBXL14 FBXO24 FOSL2 FOXO4
FSHB FYN FZD7 GADD45A GALC GGA1 GHR GNAI3 GNAQ GNL3L GRTP1 GTF2H3 GUCY1B1 GULP1 GYPA HMOX2 HSPH1 HTR5A IGFBP1 IKBKB ING1 ISOC1 ITPR2 KIT KLHL35
KYAT3 LAMA3 MELK MPIG6B MTERF3 NFIB NOTCH1 NR0B1 NSG2 ODR4 P4HTM PAGR1 PLS1 POGLUT2 PPIG PROS1 RASA1 RELB REX1BD SDHAF3 SLC35F6 STK10 TAF7L TAF9B TEDC2
TEF TRIM2 USP22 VCAM1 ZC3H7B ZNF451 ZSCAN32

Down-regulated or lower (82):
- HTR2C (5-hydroxytryptamine receptor 2C)
- CEP57 (centrosomal protein 57)
- FBXO28 (F-box protein 28)
- BBS9 (Bardet-Biedl syndrome 9)
- HSD17B11 (hydroxysteroid 17-beta dehydrogenase 11)
- BEX4 (brain expressed X-linked 4)
- AURKA (aurora kinase A)
- MNAT1 (MNAT1 component of CDK activating kinase)
- PDE4DIP (phosphodiesterase 4D interacting protein)
- ZNF148 (zinc finger protein 148)
- TIMM9 (translocase of inner mitochondrial membrane 9)
- COLQ (collagen like tail subunit of asymmetric acetylcholinesterase)
- NIPSNAP1 (nipsnap homolog 1)
- CEP43 (centrosomal protein 43)
- TNPO2 (transportin 2)
- COL4A6 (collagen type IV alpha 6 chain)
- COA1 (cytochrome c oxidase assembly factor 1)
- FXYD7 (FXYD domain containing ion transport regulator 7)
- AKR1C1 (aldo-keto reductase family 1 member C1)
- PCM1 (pericentriolar material 1)
- CD244 (CD244 molecule)
- FGA (fibrinogen alpha chain)
- UBE3C (ubiquitin protein ligase E3C)
- GPRASP3 (G protein-coupled receptor associated sorting protein family member 3)
- METRN (meteorin, glial cell differentiation regulator)
- CUL9 (cullin 9)
- CRIM1 (cysteine rich transmembrane BMP regulator 1)
- OR7C1 (olfactory receptor family 7 subfamily C member 1)
- NUSAP1 (nucleolar and spindle associated protein 1)
- EMC7 (ER membrane protein complex subunit 7)
- USP14 (ubiquitin specific peptidase 14)
- NUS1P3 (NUS1 pseudogene 3)
- AASDHPPT (aminoadipate-semialdehyde dehydrogenase-phosphopantetheinyl transferase)
- RFX5 (regulatory factor X5)
- BLZF1 (basic leucine zipper nuclear factor 1)
- CROCC (ciliary rootlet coiled-coil, rootletin)
- NPR2 (natriuretic peptide receptor 2)
- ARHGAP25 (Rho GTPase activating protein 25)
- GNG11 (G protein subunit gamma 11)
- PRR15L (proline rich 15 like)
- ASMT (acetylserotonin O-methyltransferase)
- CEP76 (centrosomal protein 76)
- ALX3 (ALX homeobox 3)
- ASGR1 (asialoglycoprotein receptor 1)
- IFNA2 (interferon alpha 2)
- CHN2 (chimerin 2)
- IQSEC3 (IQ motif and Sec7 domain ArfGEF 3)
- DCAF8 (DDB1 and CUL4 associated factor 8)
- EPHA4 (EPH receptor A4)
- CDC14A (cell division cycle 14A)
- KRTAP2-4 (keratin associated protein 2-4)
- SMNDC1 (survival motor neuron domain containing 1)
- AKR7A3 (aldo-keto reductase family 7 member A3)
- FAM153A (family with sequence similarity 153 member A)
- BAHCC1 (BAH domain and coiled-coil containing 1)
- SH3BP5 (SH3 domain binding protein 5)
- GPR137 (G protein-coupled receptor 137)
- STAT5B (signal transducer and activator of transcription 5B)
- DOCK6 (dedicator of cytokinesis 6)
- HS6ST1 (heparan sulfate 6-O-sulfotransferase 1)
- EXOSC4 (exosome component 4)
- DNAJC6 (DnaJ heat shock protein family (Hsp40) member C6)
- HFE (homeostatic iron regulator)
- PSMD10 (proteasome 26S subunit, non-ATPase 10)
- DMAC2L (distal membrane arm assembly component 2 like)
- HLA-DRA (major histocompatibility complex, class II, DR alpha)
- EXOSC2 (exosome component 2)
- CYP3A4 (cytochrome P450 family 3 subfamily A member 4)
- DNM2 (dynamin 2)
- DAXX (death domain associated protein)
- ARHGAP44 (Rho GTPase activating protein 44)
- CSPG5 (chondroitin sulfate proteoglycan 5)
- NRAS (NRAS proto-oncogene, GTPase)
- FAM149B1 (family with sequence similarity 149 member B1)
- NOS3 (nitric oxide synthase 3)
- CASP1 (caspase 1)
- ELAVL1 (ELAV like RNA binding protein 1)
- JMJD6 (jumonji domain containing 6, arginine demethylase and lysine hydroxylase)
- TUBB6 (tubulin beta 6 class V)
- KCNA6 (potassium voltage-gated channel subfamily A member 6)
- BBIP1 (BBSome interacting protein 1)
- MYO1F (myosin IF)
